# ZIC3

Organism: Homo sapiens
Source: Harmonizome dataset CM4AI KOLF21J CRISPRi Gene Perturbation Atlas
Set type: gene perturbation
Association: gene-gene perturbation associations by differential expression of gene A following perturbation of gene B
Measurement: gene expression by RNA-seq

Zic family member 3. This gene encodes a member of the ZIC family of C2H2-type zinc finger proteins. This nuclear protein probably functions as a transcription factor in early stages of left-right body axis formation. Mutations in this gene cause X-linked visceral heterotaxy, which includes congenital heart disease and left-right axis defects in organs. [provided by RefSeq, Jul 2008] (NCBI Entrez Gene Database, 7547)

Increased expression (266):
C10orf67, CYP4Z1, SV2C, RAB36, F2RL2, GH1, SVOP, IGSF23, FMO1, LYVE1, WNT5B, C16orf86, TNNI1, FRMPD1, INHA, DSG1, TBXA2R, OPN1SW, MMP19, FGF18, TMEM176A, CIMAP1D, LGALS2, HABP2, GYS2,
THSD8, CHRND, HMGB4, EBF2, SAPCD1, SHISA8, ABCA10, TNFAIP3, FGF4, ZNF165, OR52H1, GLUD2, CARD18, DHX58, SERPINA11, PLAGL1, CD163, HEATR9, OR52A5, PPBP, PRELP, UGT1A8, HES7, MFAP5, NCKAP1L,
BHLHE40, ATF1, GNAT2, GNAT1, C9orf152, FABP12, XK, SYCE3, GMNC, RFPL3, TRIM73, HCRTR2, SSTR1, SGPP2, AADACL4, LRRC56, UCP1, PAX4, SULT1A4, LRG1, MYCT1, GIMAP1, B3GNT9, SLC6A2, LOC124909439,
MYH7, ACER1, TMPRSS4, ADRB1, FOXD1, FOXC1, ZNF441, TSPAN8, IMPG1, LOC124901872, OSTN, GPX5, ROPN1B, MCHR2, LRTM3, SCPPPQ1, RPS21-DT, IHO1, SOFU1, HTD2, PNMA8B, SEPTIN14, NFIX, HAO2, MT4,
SDR16C5, CNTN6, DYNAP, OASL, GAGE2A, SOX21, RS1, ISM2, DNMT3L, P2RY2, TMPRSS11F, CD274, CD93, HMGXB4, MTNR1B, OR1F1, PTPRH, CFAP52, ABCB11, NPIPB8, S100B, RUNX3, RPL39L, MYH15, HOXC5,
LDHAL6B, LIX1, ITK, DNAJC5G, TIGIT, CXCR2, SPATA31E1, ANKRD63, KLHL41, TBC1D10C, C16orf78, CPA5, ENTPD3, PCDHGA4, PCDHGA3, MAMDC4, TNR, CEBPA, CABP7, CCDC152, FNDC1, TMEM132E, KCNK7, KCNK9, CH25H,
ERICH6, RAD21L1, NLRC3, PCDHGA2, APBB1IP, IFITM5, LHX2, CFAP126, ADAP1, GPR149, MEIS1, DDI1, CCNA1, LMX1A, WNT4, GOLGA8K, SLC38A3, NT5C1B, B4GALNT1, IL40, DSC1, P2RX2, KLK15, UFSP1, COL6A5,
CHRNA6, ITGB3, ARL13A, HTR1B, MSMB, NPFFR1, TMEM52B, AGBL4, RPEL1, RHAG, MYO16, RERGL, PTGS2, CYP2C19, RNF224, OIT3, OR10G3, LOXL4, KIF19, GGN, CDCP2, DDX53, PPP1R3G, NFE2, ABCA6,
R3HDML, ATOH7, PRSS22, ATOH1, AHSG, ABCD2, SERPIND1, SLFN12L, SPATA32, PLA2G4D, HTR2A, TMEM150B, FITM1, USP17L4, EPO, CARD6, ECE2, PIGT, MSL1, STRC, ARHGEF26, TOM1L1, KCNS1, MTR, GPR82,
PKD1, AIFM3, ZFP36L2, TMEM101, MYBBP1A, COQ8B, PXN, FUNDC1, DNAJC3, PCDHGA11, PRKAB1, EIF2D, ATXN7, ZNF273, ERV3-1-ZNF117, GABRR1, SLC22A14, NOSTRIN, TRIM44, CLGN, C16orf89, DUSP14, FGFRL1, CCN2, WFDC2,
IGFLR1, PHAX, DPY19L1, RUBCNL, COL4A1, USP36, UBAP1, SPATA2, BRIX1, RAD17, CENPT, TSFM, HOMER2, FBXO6, BEND6, ZNF415

Decreased expression (111):
TMEM171, DRC3, PLGLB1, POU3F4, F13A1, VCX, ABHD3, POU5F2, MS4A15, NELL1, CPNE5, NCAN, MST1, PIK3C2G, ERAS, KCNK10, GLRA3, BSX, SFTPD, ARSA, GSTM2, ZNF491, SLC25A40, EGFL8, BSND,
DNAAF3, RNASE9, PCDHA5, C5orf58, MACROD1, PXDC1, PARVA, KLK6, TRAPPC5, LINGO3, ADGRD2, SEL1L2, EFCC1, TRMO, H3C13, IRGM, CPA2, MAGEB17, CD48, LYSMD1, CCDC158, ULBP3, TMEM179, RBM46, SULT2A1,
HIPK2, H2BC13, SLC25A38, ZSCAN1, PPFIA2, LLGL1, XPOT, DPP3, MAK16, UFC1, CCT6B, LY6G5B, CNBD2, PTGR2, ZBTB38, SV2A, WDR81, RHBDL1, KDM5A, MAP3K20, PLBD1, KMT2C, PIN4, CNGA1, SLC43A2,
CRACR2A, ZNG1F, REXO2, C5orf63, HIPK4, FOXL2, TRIM23, TMEM144, CC2D2B, CCDC88B, PUS7, GYG2, UNG, PLTP, CSNK2A2, TENT5A, INPPL1, DNAJC21, SIGLEC10, SLC1A2, ADAM32, NRG2, PLEKHB2, TMCC3, TFPT,
SGO1, FEN1, GVQW3, AGFG2, SPATA18, MYRFL, STXBP3, ZNF878, UBE2J1, CHEK2, PPP1R8
